# Venlafaxine-320 mg/kg in Water-Rat-Kidney-3d

Organism: Rattus norvegicus
Source: Enrichr library DrugMatrix
Set type: genes differentially expressed in rat or human cells and tissues after a compound
Resource: https://ntp.niehs.nih.gov/drugmatrix/

Up-regulated or higher (334):
Abhd14b, Abhd17c, Acaa2, Acox1, Acss2, Acta2, Acy1, Adh1c, Agxt2, Aifm1, Ak3, Ak4, Alad, Aldh3a2, Aldh6a1, Anp32e, Arid2, Arl2bp, Atad1, Atp1a3, Atp5mc2, Atp5mc3, Atp5pb, Atp5po, Atp6ap2,
Atp6v1a, Bckdk, Bdh2, Bkgd, Bri3, Bzw1, C13h1orf115, C17h6orf62-ps1, C1qbp, Ca2, Calm3, Canx, Ccni, Cd63, Cdo1, Ceacam9, Ces1c, Chd1l, Chpt1, Ciapin1, Cib1, Cisd1, Cisd2, Cldn7, Clp1,
Clpx, Cltc, Cltrn, Cmpk1, Cndp1, Cnn3, Cnpy3, Coa5, Comt, Cox5a, Cpeb4, Cpq, Cpt1a, Crem, Crtap, Cryz, Ctbp1, Cth, Ctsc, Ctsd, Ctsh, Ctsq, Ctss, Cul3, Cux1-ps1,
Cxcl11, Cyp1a1, Cyp2e1, Cyp4a8, Dab2ip, Ddx27, Dek, Dhtkd1, Dio1, Dmgdh, Dpp4, Dpp7, Dstn, Dus1l, Dusp2, Dusp7, Dynll2, Echs1, Eci3, Eef1b2, Egf, Eif4g2, Emc3, Epcam, Ephx1,
Esd, Etnk1, Ezr, F3, Fbxo9, Fcf1, Fcgrt, Fh, Fhl1, Fkbp5, Fmo1, Folr1, G3bp2, Gadd45a, Gatm, Gclc, Gdi2, Ggh, Gipc2, Glb1, Gldc, Glul, Glyatl2, Gpha2, Gsta2,
Gstp1, Gstt3, Guk1, Hacl1, Hadh, Hadhb, Herpud1, Hibadh, Higd2a, Hnmt, Hnrnpa1, Hopx, Hsbp1, Hspa8, Iah1, Idh3g, Igfbp3, Igsf11, Il33, Irak2, Ivns1abp, Kansl2, Kcna2, Kiaa1191, Klf9,
Klk1b3, Pnp, Kti12, Lamp1, Lamtor1, Ldha, Lmcd1, LOC103690178, LOC120102456, LOC690109, Lrpap1, Lypla2, Lyplal1, Maf1, Manba, Map2k1, Mapk6, Mgp, Minpp1, Mpst, Mrfap1, Mrpl17, Mrpl32, Msrb1, Napa,
Nat8f3, Ndel1, Ndrg1, Ndufa3, Ndufaf8, Ndufb11, Ndufs7, Nedd4, Nherf1, Nipsnap1, Nit1, Nlgn2, Nme3, Npc2, Npm1, Nr0b2, Nr1h4, Nudt16l1, Nus1, Olr1, P4hb, Pabir1, Pah, Pbld1, Pcbp1,
Pccb, Pck1, Pdk2, Pecr, Perp, Pgam1, Pgap6, Pgrmc1, Phb2, Pkig, Plac8, Plau, Plekhb2, Plpbp, Pnpla2, Ppm1b, Ppp2ca, Ppp2r1b, Prpsap2, Prr14l, Prss8, Psat1, Psma1, Psma6, Psmd2,
Ptcd3, Ptgds, Ptpro, Pttg1ip, Pxmp4, Pyroxd2, Rab11fip5, Rab6a, Rack1, Rad23b, Rbpms2, Rere, RGD1561181, RGD1564906, Rheb, Rhoa, Rnf10, Rnf181, Rnf5, Rnpep, Rnps1, Rpl6, Rps8, Rraga, Rrp7a,
RT1-Da, Rtl8a, S100b, Samm50, Sap30bp, Sccpdh, Sdhb, Sdhd, Sec11a, Sec31a, Selenbp1, Selenop, Serp1, Sf3b2, Sgta, Slc19a1, Slc22a1, Slc22a18, Slc22a19, Slc22a2, Slc22a5, Slc25a10, Slc25a3, Slc25a33, Slc25a45,
Slc27a2, Slc2a2, Slc2a5, Slc37a4, Slc3a1, Slc3a2, Slc4a4, Slc6a18, Slc7a12, Slc7a7, Slco1a1, Slk, Smad4, Smad5, Smim14, Smpd1, Snw1, Snx3, Snx5, Spp2, Sptbn1, Srrm2, Ssr1, Stmp1, Stradb,
Sult1c2a, Sumo3, Sypl1, Taldo1, Tbc1d14, Terf2ip, Thada, Timm17a, Tln2, Tmbim6, Tmed10, Tmed2, Tmem176a, Tmem252, Tmem50a, Tns1, Tomm22, Tsc22d1, Tst, Ube2b, Ube2f, Ube2z, Ubqln1, UGT1A6, Umod,
Upb1, Uso1, Usp5, Utp3, Vdac2, Vps51, Wdr83os, Ybx3, Zfp354a

Down-regulated or lower (266):
Abcc4 Acadm Acat1 Acot9 Akr1a1 Akr1b1 Alas2 Alb Ankrd10 Ankrd13c Anpep Anxa1 Anxa5 Apoe Apoo Arl6ip5 Atp1b1 Atp2b1 Atp5f1c Atp5mc1 Atp5mf Atp6v0e2 Baat Banf1 Bckdhb
Bmal1 Bnip3l Bola1 Bsg C5h1orf210 Camk2n1 Capn1 Capn15 Cavin1 Cbs Ccl2 Ccn2 Ccnt2 Cd74 Cdc42 Cdc50a Cdh1 Cdhr5 Cdipt Cdk1 Cdk19 Cdkn1c Cela1 Chchd3 Chst10
Cic Clcnka Clta Cnot10 Cops4 Cops9 Coro1b Cox7b Cpd Creg1 Cryab Ctnnal1 Cxxc5 Cycs Dapk1 Dcn Ddc Ddx6 Defb1 Depp1 Dgkg Diaph1 Dnajc15 Dnpep Dusp11
Dyrk2 Eef2 Eif4e Eif5 Eif5b-ps1 Emc10 Enpep Espn Ewsr1 Fahd2a Fgf9 Flna Fos Fth1 Fxyd2 Gbe1 Gc Gchfr Glod5 Gpr21 Gpx3 Gsta3 H1f0 Hand1 Hip1
Hmga2 Hmgb1 Hnrnpm Hrg Hspa5 Hspe1 Ibsp Igfbp5 Inhbe Inmt Ints13 Irak1 Irf2bpl Isyna1 Jmjd1c Kank1 Khk Lactb2 Lamtor2 Laptm4b Ldhal1 Lman1 Lrp2 Luc7l2 Lyz2
Map3k12 Marcks Med1 Mgat3 Mif Mmp2 Mpc1 Mpnd Mpp1 Mrpl16 Mrpl28 Mrpl43 Mrpl53 Mrps23 Msl2 Mtdh Mxd4 Myh9 Ncoa1 Ndufa10l1 Ndufa5 Ndufb10 Ndufb5 Ndufb7 Ndufb8
Ndufs2 Ndufs6 Ndufv2 Nedd8 Nf1 Nfe2l2 Nfib Nid2 Nme2 Nptxr Nrep Nudt4 Pacc1 Pank4 Papola Park7 Pdcd2 Pdgfa Pdpk1 Pitrm1 Plpp3 Pmpca Popdc2 Ppp1r1a Ppp4r3a
Prp2 Prph Psma4 Psma5 Psmb3 Psmb4 Psmb7 Psmc2 Psme2 Psph Pts Rab11a Rab17 Rab29 Ran Rbbp7 Rbis Rbm39 RGD1565157 Rnaset2 Rpl10 Rpl10a Rpl12 Rpl23 Rpl32
Rpl35a Rpl39 Rps11 Rps15 Rps17 Rps19 Rps20 Rps6 Rpsa Rreb1 S100a16 S100a4 Sars1 Scn4a Secisbp2l Selenow Sert1 Sertad2 Slc25a30 Slc38a2 Slc4a2 Sod2 Son Sostdc1 Sparc
Spon1 Spop Spp1 Src Stmn1 Stt3b Tacr1 Tagln Tagln2 Tbca Tff3 Tgoln2 Timm10 Tmed9 Tmem256 Tmem97 Tpm2 Trim35 Trio Trir Trpm7 Tsen34 Tyrobp Uba2 Ubl3
Ugdh Ugp2 Uqcc2 Uqcrh Urod Use1 Vdac3 Vegfa Vim Washc3 Wbp1l Wipf1 Ybx1 Zeb1 Zfp36l1 Zfp36l2
